Genes Down-Regulated In Friedreich Ataxia iPSCs Expression Vs IPS-J1-12-BJ1-iPS12 Cell Line GSE22651
Mus musculus, Enrichr library HDSigDB Mouse 2021

Study: GSE22651
Set type: gene signatures collected for Huntington's disease research
Resource: https://www.hdinhd.org/

Genes (935):
Mns1, Lrrfip2, Cacybp, Nek2, Parn, Gpr19, Srsf10, Sephs2, Prepl, Ndufaf3, Tcaf2, Rabepk, Aass, Kif3c, Mettl21a, Clec2f, Mphosph10, Rtp1, Tbce, Arl16, Smim20, Pmvk, Mgat4c, Tcerg1, Uba6,
Cd9, Nup35, Hnrnpa1, Tmeff1, Tead4, Tubg1, F11r, Rgs10, Arrb1, Slc25a11, Hspa4, Ankrd34b, Vps37a, Sdc1, Ewsr1, Zbtb45, Cenpa, Haus2, Pkia, Pwwp2a, Dcaf12l1, Tprkb, Depdc1b, Wdr83, Coa4,
Myo10, Tmem192, Ubl5, Rsrc2, Atp2c1, Prpf38a, Slc25a33, Cct3, Sergef, Dmap1, Gtf2h2, Ifitm1, Rilpl1, Pcdhb3, Mterf3, Psrc1, S100pbp, Mageh1, Lsm5, Bri3bp, Sh3yl1, Nudcd2, Cripto, Cyfip2, Adig,
Acot10, Tbc1d31, Ptprd, Asphd1, Utp20, Ints13, Cdan1, Larp4, Sltm, Emc2, Sap30l, Pah, Ube2t, Rnf213, Thoc2l, Kiz, Rpl14, Wars2, Ky, Smpdl3b, Bola2, Dph6, Insm1, Washc4, Nfs1,
Ncbp2, Pcsk9, Dhfr, Timm8b, Srsf3, Clock, St8sia5, Naa25, Gnat1, Ildr1, Mafa, Gatd1, Lactb2, Nudt9, Phf14, Hmg20b, Hat1, Tsc22d3, Cbx3, Fam53a, Ccdc90b, Slc44a4, Trim43c, Vsnl1, Ugp2,
Gabrg2, Hus1b, Fzd9, Ckap2l, Fam24b, Lrrc34, Sgf29, Cct7, Lrrc58, Jazf1, Sh2d1a, Pde6d, Polr1e, Brca1, Cct4, Hmgn5, Ccdc88a, Rab2a, Psmd10, Lyrm7, Fahd1, Bmp2k, Ak2, Mrpl55, Ing3,
Ttc9c, Nanos1, Gpalpp1, Pcdha5, Rps15a, Trmt1l, Gstm7, Cmip, Srsf1, Spast, Sdhaf3, Myf5, Ccng1, Psmc3, Ube2c, Apoo, Nqo2, Prkar1a, Fdps, Ece2, Pcgf6, Kcns3, Scrib, Mkks, Rtraf,
Chchd2, Tamm41, Rnf167, Rdm1, Erp44, Tnni3, Rnaseh2a, Tle6, Zfand6, Snrnp35, Socs5, Rnf34, Iqcb1, Pim2, Asb3, Polr3k, H2bc14, Nusap1, Nkap, Rps6ka2, Snrnp200, Nlk, Tyw2, Arhgap22, Atp1b3,
Dnm1l, Aldh1b1, Gtf2e2, Tmem165, Zfp42, Speg, Zfp3, Fahd2a, Gcat, Tatdn1, Hdhd2, Txnip, Wdr33, Ptma, Sult2b1, St7, Mad2l1, Pcdha3, Trub2, Rps19, Hacd4, Gemin8, Syne4, Pgam5, Pbk,
Ube2g2, Nudt15, Rbpj, Dchs1, Eif4e, Sgtb, H2aj, Rbis, Polr2m, Snw1, Ppp1r16a, Otx2, Zbbx, Tuba4a, Fbh1, Krcc1, Mtx2, Mrpl24, Acad8, Actn3, Tex30, Wtap, Anapc16, Coasy, Shfl,
Plcg1, Haus6, Scai, Hnrnpc, Mbp, Fam72a, Fam216a, Dclk1, Sox12, Tubg2, Abracl, Decr1, Phyh, R3hdm1, Pcbp4, Acsm3, Bbs9, Zswim1, Rps27a, Ldoc1, Rftn1, Slc35a1, Fbxo5, Ripk3, Prkcz,
Sh3gl1, Coa6, Csrp2, Sipa1, Chp2, Hikeshi, Epb41l4b, Vkorc1, Tubb4b, Pth2, Rpl39l, Plpp2, Rpl13a, Nudt6, Osbpl1a, Uba5, Mcmdc2, Phf23, Taf1b, Rpl23a, Tbc1d7, Trim65, Jakmip2, Ankrd33, Pqbp1,
Slc35d3, Rps6, Klhl36, Lrat, Gstm2, Gabbr1, Tmem156, Gnb5, Pnpt1, Gpbp1, Tedc1, Lhpp, Mthfs, Gcn1, Pbp2, Ranbp2, Unc45a, Tada1, Anapc1, Vps35l, Plb1, Hmgb1, Dars2, Tcea1, Epgn,
As3mt, Pes1, Mgmt, Cirsr, Pcna, Stambp, Mitf, Bloc1s5, Mzt1, Prkcb, Slc25a10, Snurf, Surf2, Mtres1, Nme1, Polr3g, Ung, Dffa, Gng10, Kat8, Cbx1, Nmd3, Zfp957, Tmem68, Pdcd10,
Cfap20dc, Eif1ax, Smim26, Gid4, Psma1, Spn, Tubb2a, Tsc1, Ilkap, Snapc1, Klhdc7b, Ybx1, Rps27, Fkbp4, Phf3, Rpl7l1, Dnajc2, Pde8a, Uqcrb, L1cam, Mapkapk5, Mid1ip1, Acot8, Taf9, Spry2,
Enho, Scgb3a2, Pdss2, Lrr1, Gstm5, Gtf2h3, Snrpd2, Ak6, Rhot1, Rfc1, Cog5, Ube2d3, Dtd1, Hey2, Pknox1, Gpr160, Syap1, Sumo2, Pdzd4, Dut, Zbtb3, Chml, Csnk1a1, Usp9y, Cnot7,
Naaa, Mphosph6, Tmem145, Lrrc14, Blmh, Cyb5a, Cd19, Tmem128, Sf3b6, Eif3a, Usp32, Pim1, Dclre1a, Cdr2, Ckap2, Rsf1, Mtr, Thumpd3, Ttc23, Mplkipl1, Pms1, Hdgfl3, Atg3, Otogl, Adora3,
Fancb, Cnfn, Ralbp1, Katnbl1, Tsga10, Dcaf12l2, Mrpl30, Sugp2, Fanci, Rita1, Mocs1, Krtdap, Gnai1, Rpl21, Hspa2, Bmyc, Ccdc24, Eaf2, Manbal, Inpp5e, Hax1, Rpl9, Amz2, Skida1, Polr2j,
Uri1, Wnt16, Nova1, Kcnk4, Pex6, Dapp1, Gnb1l, Slc38a4, Abi2, Foxk2, Ak4, Ptpn18, Mnat1, Mrps17, Rpl3, Wdr44, Atp6v1c1, Map3k6, Tbc1d16, Nhp2, Dnajc17, Meiob, Nxt2, Syne1, Gsto2,
Dcaf11, Dnah5, Hmgn2, Ifitm2, Snapc5, Maff, Rpsa, Rfc2, Smim14, Klhdc2, Lyst, Mtrr, Uba3, Hoxd13, Arpp19, Wbp1, Shcbp1, Fktn, Akap7, Ube2w, Ppm1d, Brat1, Osgepl1, Usp18, Ift74,
Ctu1, Nup62, Acyp1, Mrps7, Cenpm, Snf8, Mrps16, Rad51, Bcl11a, Poc1b, Sod1, Septin10, Nanog, Nudt5, G2e3, Slain1, Msh2, Csnk1e, Mrpl3, Smc3, Stxbp6, Eapp, Edf1, Prpf4b, Mnd1,
Smn1, Gcnt2, Tspan31, Ilf3, Tars2, Eci1, Tubb2b, Ccdc18, Sohlh2, Chchd3, Xrcc2, Nudt10, Knstrn, Larp1b, Mat2b, Nop58, Sp4, Mettl18, Fbxo22, Rfc4, Stk3, Yaf2, Gpkow, Tnnt1, Pdcd7,
Fam111a, Lrrc40, Esd, Srgap2, U2af1, Enkd1, Cenph, Ccbe1, Vat1l, Ppia, Zswim9, Sar1a, Wipf3, Oma1, Rasd2, Lgals8, Lsm6, Wdr38, Btg3, Nr5a2, Taf7, Cdc20, Bccip, Snrnp27, Hadhb,
Nsun6, Bola1, Ptrhd1, Gstcd, Cbr1, Hmgn3, Ankrd9, Psmc5, Drc7, Mtfr2, Gmnn, Cldn14, Lamtor4, Chaf1b, Aars2, Scyl1, Sumo3, Rxrb, Rdh11, Casp6, Emc6, Cdk1, Gsr, Etnk1, Haus8,
Dedd2, Lrp8, Ifi27l2b, Glyr1, Stag2, Tomm5, Terf1, Jpt1, Clpsl2, Dll3, Dcaf13, Bace2, Nudt2, Zbp1, Psmb8, Cuedc2, Usp9x, Eef1akmt2, Cdo1, Gtpbp3, Cltc, Hcfc1r1, Dimt1, Rpl7, Klhdc3,
Elavl3, Tspan4, Tox3, Gpc2, Rras2, Isca1, Ammecr1l, Cox14, Slc33a2, Ttc27, Pdf, Acot7, Sdr39u1, Cmc1, Kyat1, Med21, Eif2b5, Ppm1b, Blvra, Dynlrb1, Wdr4, Klhl38, Fyttd1, Flywch1, Lefty2,
Marchf5, Nefh, Fkbp1a, Fam221a, Chek2, Cfdp1, Syt1, Mrpl13, Ywhag, Cenpe, Wdr3, Nup50, Etaa1, Ets1, Ints2, Prmt9, Clcn6, Mtf2, Fkbp3, Mtmr10, Ciao2a, Chchd1, Ccn2, Pmaip1, Nmnat3,
Psph, Ints8, Ssr3, Stx8, Psma3, Fxyd7, Tarbp2, Pif1, Prpsap2, Rnh1, Chchd6, Cinp, Sri, Nme2, Ppp2r2b, Sdhd, Snrpc, Gpat2, Zwilch, Mrpl41, Gtpbp6, Diaph2, Nae1, Nsmce1, Gfod2,
Paics, Musk, Pou5f1, Qrich1, Mcm8, Plekhf1, Polg2, Btnl2, Ankle1, Neil3, Cul3, Ranbp1, Epcam, Tnfsf14, Cyth3, Map2k6, Slitrk4, Anp32a, Marveld3, Gcsh, Appl1, Cd72, Zmiz2, Pard6a, Stard5,
Trim36, Capn7, Syt15, Mrpl16, Dlgap2, Cerk, Cytl1, Tti2, Gk2, Rtca, Arhgef39, Mrpl19, Cdkn3, Hspb1, Cat, Katnal2, Slc72a1, Mcts1, Hes6, Tm2d1, Crispld1, Ndufv3, Gon4l, Dicer1, Dip2a,
Sirpa, Gne, Ociad2, Zbtb44, Ahsa1, Kif21b, Xrcc4, Kcnq2, Mfn1, Cep63, Blvrb, Evi5, Acat1, Ddx50, Pi15, Tnnt2, Ric8b, Irx2, Slc6a13, Celsr1, Rnf125, Krtcap3, Nans, Ciao2b, Cfap36,
Vamp4, Usp10, Rmi2, Phospho2, Sipa1l1, Fabp5, Ppp3ca, Ube2j2, Ccdc43, Bclaf1, St7l, Bag4, Pde8b, Clspn, Frg1, Mis18a, Ice2, Nup54, Lrrc20, Ccdc32, Arl4a, Mrpl38, Taf1d, Gjd3, Glb1l3,
Peg10, Slc25a26, Pecr, Cby1, Nop16, Tmem223, Fbxw5, Cd68, Tmcc1, Exosc3, Dppa2, Itgb1bp1, Zpr1, Ercc8, Nuf2, Bub1b, Evi5l, Paip2, Dusp26, Eif2ak4, Psmb10, Timm22, Mtif3, Bop1, Ppp1r12a,
Utp23, Tmem91, Mrpl47, Coprs, Med16, Pak1ip1, Zbtb2, Pard6b, Mlf1, Rnpc3, Cks2, Pias2, R3hcc1l, Ctsf, Rtn4ip1, Txnl1, Slf1, Kpna2, Psmb1, Clybl, Spag5, Tsr3, Ascc3, Dynap, Mettl23,
Enpp1, Atg5, Nt5dc1, Ptprf, Ska3, Etv1, Dnmt3b, Hk2, Tesmin, Mrps12, Smad2, Tspan33, Snap47, Crcp, Ndufb10, Trmt11, Cars2, Cplane2, Dmxl1, Qtrt2, Dnai2, Kcng3, Habp4, Jade1, Elp4,
Cd46, Calhm1, Proca1, Dpp7, Gkap1, Ephx3, Shank2, Gopc, Tceal9, Znhit3, Wdr11, Vash2, Grb14, Fkbp1b, Yes1, Exoc2, Slc41a3, Uqcrc2, Pars2, Resf1, Mvb12a, Shld2, Lrrc59, Ddb2, Trmt112,
Dnah14, Dbndd1, Ttc32, Mcl1, Trappc6b, Lefty1, Ubtfl1, Psmd13, Haghl, Riox1, Plp1, Ubac2, Stmn1, Snapin, Sdhaf4, Ccdc91, Ndufa10, Depdc7, Gclc, Ufm1, Glt8d1, Cbx5, Rpl23, Cdc7, Ppp2r3a,
Dexi, Cbfa2t2, Gins4, Snrpn, Hivep2, Gls2, Abhd10, Nup43, Arid2, Vti1b
